BMS-345541
Homo sapiens, PTMsigDB

Category: sites that change under a drug in P100 assays

Proteins with sites that go up (63):
- AFAP1L1 (actin filament associated protein 1 like 1): S745 up
- AHNAK (AHNAK nucleoprotein): T5184 up; S5752 up
- ARHGAP35 (Rho GTPase activating protein 35): S1179 up
- ARHGEF16 (Rho guanine nucleotide exchange factor 16): S191 up
- BAG3 (BAG cochaperone 3): S279 up
- C11orf58 (chromosome 11 open reading frame 58): S17 up
- CAP1 (cyclase associated actin cytoskeleton regulatory protein 1): S308 up
- CFL2 (cofilin 2): S3 up
- CNOT12 (CCR4-NOT transcription complex subunit 12): S672 up
- CPD (carboxypeptidase D): T1370 up
- CSNK2B (casein kinase 2 beta): S209 up
- DPYSL2 (dihydropyrimidinase like 2): S522 up; T509 up
- DST (dystonin): S1382 up
- EIF4ENIF1 (eukaryotic translation initiation factor 4E nuclear import factor 1): S587 up
- EPB41L2 (erythrocyte membrane protein band 4.1 like 2): S598 up
- ERBIN (erbb2 interacting protein): S857 up
- EXOC4 (exocyst complex component 4): T237 up
- GEMIN7 (gem nuclear organelle associated protein 7): T3 up
- GFPT1 (glutamine--fructose-6-phosphate transaminase 1): S261 up
- GIGYF2 (GRB10 interacting GYF protein 2): S30 up
- GJA1 (gap junction protein alpha 1): S296 up
- H1-10 (H1.10 linker histone): S31 up
- HMCES (5-hydroxymethylcytosine binding, ES cell specific): S295 up
- IGF2BP2 (insulin like growth factor 2 mRNA binding protein 2): S164 up
- ITSN1 (intersectin 1): S1137 up
- KHDRBS1 (KH RNA binding domain containing, signal transduction associated 1): S20 up
- KIAA1217 (KIAA1217): S357 up
- KLC4 (kinesin light chain 4): S554 up
- KNOP1 (lysine rich nucleolar protein 1): S48 up
- KSR1 (kinase suppressor of ras 1): S331 up
- LMNA (lamin A/C): S277 up; S392 up
- MATR3 (matrin 3): S188 up
- MCM2 (minichromosome maintenance complex component 2): S13 up
- MISP (mitotic spindle positioning): S394 up
- MTFR1 (mitochondrial fission regulator 1): S119 up
- NCBP1 (nuclear cap binding protein subunit 1): S22 up
- NIPBL (NIPBL cohesin loading factor): S892 up
- NOLC1 (nucleolar and coiled-body phosphoprotein 1): S698 up
- NUMA1 (nuclear mitotic apparatus protein 1): S1225 up
- NUP107 (nucleoporin 107): S86 up
- NUP93 (nucleoporin 93): T766 up
- PDE8A (phosphodiesterase 8A): S457 up
- PDLIM7 (PDZ and LIM domain 7): T251 up
- PHLDB1 (pleckstrin homology like domain family B member 1): S461 up
- PPP1R1B (protein phosphatase 1 regulatory inhibitor subunit 1B): S45 up
- PRKCA (protein kinase C alpha): S226 up
- PRP4K (pre-mRNA processing factor kinase PRP4K): Y849 up
- PTGES3 (prostaglandin E synthase 3): S113 up
- RPLP1 (ribosomal protein lateral stalk subunit P1): S101 up; S104 up
- RPLP2 (ribosomal protein lateral stalk subunit P2): S102 up
- RSL1D1 (ribosomal L1 domain containing 1): S361 up
- SMARCA5 (SNF2 related chromatin remodeling ATPase 5): S116 up
- SPHK2 (sphingosine kinase 2): S387 up
- SRGAP2 (SLIT-ROBO Rho GTPase activating protein 2): S916 up
- TFPT (TCF3 fusion partner): S249 up
- THRAP3 (thyroid hormone receptor associated protein 3): S248 up
- TJAP1 (tight junction associated protein 1): S531 up
- TK1 (thymidine kinase 1): S13 up
- TOP2B (DNA topoisomerase II beta): S1581 up
- TP53BP1 (tumor protein p53 binding protein 1): S500 up
- YTHDC2 (YTH N6-methyladenosine RNA binding protein C2): S1221 up
- ZC3H13 (zinc finger CCCH-type containing 13): S1208 up
- ZNF740 (zinc finger protein 740): S44 up

Proteins with sites that go down (49):
- ABL1 (ABL proto-oncogene 1, non-receptor tyrosine kinase): S683 down
- ACIN1 (apoptotic chromatin condensation inducer 1): S838 down
- ANP32A (acidic nuclear phosphoprotein 32 family member A): S17 down
- ARAF (A-Raf proto-oncogene, serine/threonine kinase): S269 down
- ARID5B (AT-rich interaction domain 5B): S264 down
- BBX (BBX high mobility group box domain containing): S243 down
- BCL2L12 (BCL2 like 12): S273 down
- C8orf33 (chromosome 8 open reading frame 33): T19 down
- CARHSP1 (calcium regulated heat stable protein 1): S30 down
- CDK12 (cyclin dependent kinase 12): S685 down
- CEP170 (centrosomal protein 170): S359 down
- CFL1 (cofilin 1): S3 down
- CLASP2 (cytoplasmic linker associated protein 2): S596 down
- DSTN (destrin, actin depolymerizing factor): S3 down
- EPHB2 (EPH receptor B2): S776 down
- FLNA (filamin A): S1084 down
- GPS1 (G protein pathway suppressor 1): S474 down
- HNRNPM (heterogeneous nuclear ribonucleoprotein M): S575 down
- IRS1 (insulin receptor substrate 1): S3 down
- LZTS1 (leucine zipper tumor suppressor 1): S233 down
- MAP1B (microtubule associated protein 1B): T1949 down
- MKI67 (marker of proliferation Ki-67): S2588 down
- MTCL1 (microtubule crosslinking factor 1): S196 down
- MYBBP1A (MYB binding protein 1a): S1163 down
- NELFE (negative elongation factor complex member E): S115 down
- NFRKB (nuclear factor related to kappaB binding protein): S1291 down
- NUFIP2 (nuclear FMR1 interacting protein 2): S212 down
- NUP160 (nucleoporin 160): S1157 down
- PA2G4 (proliferation-associated 2G4): S2 down
- PAK2 (p21 (RAC1) activated kinase 2): S141 down
- PPHLN1 (periphilin 1): S73 down
- PRICKLE2 (prickle planar cell polarity protein 2): S695 down
- PRKAR2A (protein kinase cAMP-dependent type II regulatory subunit alpha): S78 down; S80 down
- PUM1 (pumilio RNA binding family member 1): S209 down
- RAB8A (RAB8A, member RAS oncogene family): S185 down
- RANBP2 (RAN binding protein 2): S788 down
- RGPD3 (RANBP2 like and GRIP domain containing 3): S789 down
- RRP15 (ribosomal RNA processing 15 homolog): T19 down
- SF3B2 (splicing factor 3b subunit 2): S309 down
- SH3GL1 (SH3 domain containing GRB2 like 1, endophilin A2): S288 down
- TERF2 (telomeric repeat binding factor 2): S365 down
- TNFAIP3 (TNF alpha induced protein 3): S645 down
- TNS3 (tensin 3): S660 down
- TPM2 (tropomyosin 2): S283 down
- TRIM3 (tripartite motif containing 3): S437 down
- TRIM56 (tripartite motif containing 56): T442 down
- VAPB (VAMP associated protein B and C): S160 down
- YTHDC1 (YTH N6-methyladenosine RNA binding protein C1): S424 down
- ZNF638 (zinc finger protein 638): S605 down

Proteins with sites that go both ways (3):
- PPIG (peptidylprolyl isomerase G): S356 up; T358 down
- SRRM1 (serine and arginine repetitive matrix 1): S450 down; S638 up
- SRRM2 (serine/arginine repetitive matrix 2): T1043 up; T2409 down; S2702 up
